Gene list: KDM5A
Species: Homo sapiens
Database: Harmonizome dataset LINCS L1000 CMAP CRISPR Knockout Consensus Signatures
Description: lysine (K)-specific demethylase 5A. This gene encodes a member of the Jumonji, AT-rich interactive domain 1 (JARID1) histone demethylase protein family. The encoded protein plays a role in gene regulation through the histone code by specifically demethylating lysine 4 of histone H3. The encoded protein interacts with many other proteins, including retinoblastoma protein, and is implicated in the transcriptional regulation of Hox genes and cytokines. This gene may play a role in tumor progression. [provided by RefSeq, Aug 2013] (NCBI Entrez Gene Database, 5927)
Link: https://ncbi.nlm.nih.gov/gene/5927
Set type: gene perturbation
Association: gene-gene associations by differential expression of gene A following perturbation of gene B
Measurement: gene expression by L1000 assay

Increased expression (250):
CA2, S100A9, HSPA1A, S100A8, NR4A2, SST, SLPI, S100A12, MMP9, GRIA2, TSPAN7, RNF167, PSMF1, REEP5, HSPH1, SERPINA1, HSPA6, TFRC, APEX1, LYPD1, LUM, MECOM, RGCC, CHAC1, AKAP8,
EPHX1, CNTN1, PRDX2, CDA, IFRD2, WT1, PTPRE, NSA2, TARBP1, MLLT11, MMP11, PSMD10, CCNE1, SLC7A5, SSBP2, TIMM9, OGT, CNBP, LEF1, CTSA, CD55, ITGAM, ID3, LAMB3, RAB7A,
ASNS, MUC16, PNN, DNAJA3, RSL1D1, EEF1A2, SERINC5, CTSH, CPE, TMEM230, KYNU, CDC20, SLC19A2, TGFBI, DDX21, HTRA1, STUB1, SERPINB2, CLIC5, COG7, HSD11B2, RBM39, MRPS16, MRPL3, CHST15,
ZDHHC6, SNHG32, GULP1, ATP6V0B, IFITM3, AHNAK2, FKBP1A, SPPL2B, EVI2A, CXCL14, SRSF1, ID1, HBD, RGS4, CDCA4, AHSP, SARS1, PCOLCE, CXCL13, GPNMB, ATP5MJ, MPDU1, BEX4, EIF3H, IDH3B,
ZNF91, HMBS, PAEP, VSNL1, PTP4A1, SHROOM2, SMPDL3A, MMP1, RRP12, SGK1, PLAUR, MCM2, COX17, LCP1, MNDA, MAFB, SLC20A1, AHSA1, CTTN, MED28, SCG5, GOT1, AMDHD2, NHS, SPRY1,
SLC25A46, PRNP, RIN2, PDGFA, BTG2, AMMECR1, RAB5IF, CFTR, C3, MOSPD1, NDUFB5, MMP13, AKR1B10, SLC4A1, FASTKD1, CCL20, PLBD1, C1QBP, NQO1, SLC18A1, STAM, TIMM10, SLC25A36, RCAN2, KRT16,
ALPP, XK, PODXL, DCHS1, FOSL2, MRPL19, NCLN, RABGGTB, COX7A2L, SPR, SNX13, HACD2, UFM1, TOX, TRAPPC2L, HNRNPH3, METTL17, SNRPB, PI3, HSPE1, SERPINH1, EIF2S2, SNAI2, FXYD3, LARP1,
GADD45A, NDUFB1, POLR3E, RAB5C, MPZL2, PLAU, TPP1, FCN1, HSPA4L, CST1, SLC7A11, LGALS3, GASK1B, IDH3A, MCTS1, SNCA, TMEM208, TOR1A, NMD3, ESR1, NDUFA10, MTX2, CD14, GOT2, DDT,
MAVS, ORC1, CPB1, TAGLN, SELENOT, NPC2, SUPV3L1, QPCT, MRPS18A, PHLDA1, FKBP10, NFE2, ACP5, SERPINB1, PTPRG, CEL, RGS20, CTSV, ZWINT, MICAL2, RNF130, ERH, CDC37, ZNF331, ANPEP,
PPT1, CXCL2, TRMT13, GPX1, CLEC4A, HDAC4, GHITM, ARNT2, LYST, SLC6A15, CEACAM8, PHLDA2, G0S2, TMX2, IL6, ZMYND8, WNT5A, SRSF5, ATP6V0C, HACD3, NPM3, HMGCR, SLC38A2, NOP16, DDA1

Decreased expression (247):
KDM5A CLU ANXA6 ALDH1A1 RARRES1 PROM1 TFF1 TFF3 PIP TUBB6 FHL1 PCP4 ENPP1 NFAT5 IGFBP5 NFIB CRIP1 KRAS CD9 PLIN2 TMEM47 PTPRN2 KCNJ16 FCGBP AGR2
TMSB15A FGFR3 FAR2 NBPF10 AKAP12 HILPDA TGFBR3 RABGAP1L PBX1 SYNM CSRP2 BHLHE41 DAPK1 ISG20 BBX TXNIP CETN2 SOX9 CCND2 TUBA1A TMT1A DPYSL2 MX1 RRAGA SCD5
SORBS2 GSTA4 FSTL1 COBL RAP2A RTN2 MXRA7 CYB561 ID4 ID2 SLC2A4RG ZBTB18 ADGRG6 RHOB CHRDL1 CDC25B MELK IFI6 PFKL DDAH1 FAM107A KLHL24 WDTC1 ALDH2 AMACR
MAP7 PLAAT4 TULP3 MYB LY6E TTC39A TG HIP1 TCF7 MAGEA3 MSMB ALCAM ZBTB38 PLA2G2A POR AKT3 EFNB2 ACKR3 RRAGD SLC15A2 CRIP2 CFH MFHAS1 PRRC1 KIF3A
GLB1L2 CPQ SYNE2 IGFBP4 MYO5C TGM2 CXCL6 AK4 HOXC10 KANK1 HOXC6 AQP1 UGCG PTN BTG1 CFD ENC1 SULF1 TSPYL5 MID1 AGO3 DUOX2 ASCL1 PRR5 LY75
CTSK BARD1 ENO1 UCHL1 PHC1 DDHD2 RCAN1 IRF4 GREM1 PIK3R1 FOXM1 NEDD9 HELLS SCGB2A2 MMP7 PBXIP1 KLF9 ARHGAP6 CTNNB1 TBL1X DIXDC1 FBXL14 CUEDC1 AKR7A2 PNMA2
CEP15 NTRK2 OAS2 SORBS1 DIO2 ADIRF SYNE1 CAMKK2 SAP30 C1orf115 ECPAS BPIFA1 PEBP1 PTGIS IFIH1 PDZK1 SLC5A6 SDC2 ATP8B1 REG1A PJA2 OPHN1 RNF115 BTF3P11 RAD51AP1
DPYSL3 SPINT2 FKBP11 SLC12A2 SMURF2 FBN1 IFT81 COL4A2 CTNNAL1 PLPP3 CELF2 LZTFL1 EFHC2 PALLD TIPRL UBE2J1 DCXR TPD52 FABP7 ALDH9A1 ERC1 LGALS1 COL9A3 SMAD3 SORD
GOLPH3L IKBKE SRGN TNFRSF1A ZNF22 XIC MTCL1 RBL2 AHNAK PTP4A2 PPP1R3C PDP1 RBPMS ANXA13 BNIP3L EIF4G1 SOD1 CREBL2 HSDL2 GPX2 SNX11 PCYOX1 ENPP4 TFPI PBX3
LEPR CRY1 RAB40B BACE2 PDIA3 SPIN1 BMP7 KDM3A CYP2C9 BAMBI BIRC3 YPEL1 CYFIP2 HNRNPL ALDH1L1 NOTCH2 DSTN RAPGEF5 CBX1 GRK5 SERPINA3 LTBP2
